Screen: Increased drug resistance in AsPC-1, Gemcitabine 3.2 μmol/L
Species: Homo sapiens
Database: BioGRID ORCS
Description: KO of hit gene results in increased resistance to gemcitabine
Cells: AsPC-1 (Pancreatic Adenocarcinoma Cell Line)
Setup: Drug Exposure, 16 Days, Gemcitabine 3.2 μmol/L
Phenotype: response to chemicals
Library: RxG library (CRISPRn, knockout, Cas9)
Format: Pool, positive selection
Genes scored: 996
Analysis: MaGeCK
Hit criterion: Score.3 (FDR) < 0.1
Study: Thummuri D (2022), PMID 34667112

Hits (4):
- DCK (deoxycytidine kinase): MaGeCK Score 8.5e-07
- MYC (MYC proto-oncogene, bHLH transcription factor): MaGeCK Score 8.94e-07
- VHL (von Hippel-Lindau tumor suppressor): MaGeCK Score 9.85e-07
- CACNA2D1 (calcium voltage-gated channel auxiliary subunit alpha2delta 1): MaGeCK Score 2.71e-05
